Genes Down-Regulated In hESCs After ATF7IP Knock Down GSE118088
Mus musculus, Enrichr library HDSigDB Mouse 2021

Study: GSE118088
Set type: gene signatures collected for Huntington's disease research
Resource: https://www.hdinhd.org/

Genes (432):
Htr3a, Paqr5, Bend3, Sptbn2, Upk3b, Acat2, Vtcn1, Tek, Slc15a3, Abcg1, Wfdc2, Eif2ak2, Man2a1, Grb10, Rps6ka6, Ap1s2, Lamc3, Smoc2, Pck2, Wfikkn2, Frat2, Scnn1a, Smpdl3b, Plaat1, Pmaip1,
Nck2, Nanp, Pik3r6, Pdpn, Mapk8ip2, Isy1, Pcyt2, Rnf157, Cyb5r2, Megf10, Lck, Fabp5, Cbs, Rapgef5, Pcdh18, Vipr1, Htra1, Krt7, Lgi2, Vil1, Adgrg5, Mfsd2a, Mthfd1, Agpat2, Bace2,
Pdf, Klkb1, Igfbp3, Cnmd, Aak1, Septin3, Layn, Ndrg2, Slc44a1, Best2, Gpc4, Pla2g3, Psmb8, Chst4, Prnp, Pacsin3, Antxr1, Zfp36l2, Lpgat1, Trnp1, Kcnd2, Abhd5, Arfgef3, Ano1, Jakmip2,
Lhfpl4, Anxa4, Pls3, Aifm2, Ets1, Prss8, Myo5c, Rpl22l1, Pcdh7, Galnt3, Fabp6, Ppfibp2, Gpm6b, Trpc4, Matn3, Phactr2, Xkr7, Tsr1, Etnk2, Igsf8, Slc39a14, Polr3g, Camk4, Rras2, Ano4,
Ogdhl, Rab15, Acsm1, Cckbr, Kcnn2, Mrap2, Ankrd28, Itm2a, Ovca2, Slc27a6, Prrg1, Dpp10, Pdzrn3, Ccdc6, Gdap1, Caln1, Myof, Dpf1, Plppr1, Kcnk5, Desi2, Acaa2, Pde3a, Niban1, Syk,
Calb1, Erbb3, Rab17, Tap2, Chn1, Sema6d, Tmx1, Fermt1, St8sia3, Hesx1, Cavin3, Nfkbia, Anxa11, Sh2d5, Nr3c1, Syt2, Rdx, Dhrs3, Runx1t1, Gnptab, Rabgap1l, Spats2l, Tmco4, Magi2, Gpr176,
Gprin2, Pdyn, Pigw, Slc35f2, Dtd2, Steap3, Ramp2, Slc38a5, Obi1, Bag2, Sfxn5, Moxd1, Skil, B3galt1, Nos1, Rcan3, Sit1, Sec14l5, Utp14a, Cpvl, Tent5b, Dclk3, Jade2, Slc24a2, Nln,
Thsd7a, Slc37a1, Epn3, Sc5d, Nanog, Col8a2, Adgrg2, Epha8, Rnaseh2b, Cables1, Slc25a21, Flt1, Hs3st2, Lbh, Cxcl5, Swap70, Fgd5, Scg3, Thrb, Cgn, Dhcr24, Ttc9, Kif1a, Stmn3, Foxo1,
Bex1, Npffr2, Tmem132d, Nmnat2, Mmp14, Cndp2, Cluh, Fgf2, Itpr2, Pcsk9, G3bp2, Cryl1, Dlgap3, Itih5, L1td1, Insr, Rab42, Sfrp1, Idh1, Rhbdl3, Rgs5, Ctsh, Epha3, Nqo1, Cgnl1,
Coro2b, Fam3b, Olfm1, Sntg2, F10, Jph1, Zmat4, Esrp2, Dapk1, Nol11, Chst15, Slc7a3, Lemd3, Necab1, Tnik, Sult1a1, Sephs1, Akirin1, Blvra, Arg2, Oxct1, Sgtb, Ank2, St14, Slc12a8,
S100a10, Slc22a3, Prrg4, Hnmt, Aifm3, Fezf1, Pycard, Ush1g, Eif4e1b, Shd, Rarres2, Terf1, Zdhhc22, Arhgap22, Ikbke, Tmem26, Litaf, Veph1, S100a16, Slc38a1, Cdyl, Cth, Tuba4a, Riox2, Taf13,
Osbpl10, Col1a2, Slc24a3, Fabp3, Hapln3, Dbi, Tacr3, Chga, Mocos, Mal2, Armh4, Sncg, Mfge8, Mpv17l, Gpd2, Nectin3, Lad1, Hs3st5, Grhl2, Tnfrsf8, Cdca7l, Dancr, Ica1, Zfand5, Nav2,
Ttc39a, Klhdc7a, C1galt1, Kctd8, Kcng3, Basp1, Tesc, Slc30a3, Cebpz, Dysf, Vrtn, Lgals3, Steap2, Card11, Galnt6, Dgkk, Pdcl3, Apela, Sstr1, Ltbr, Shisa3, Scn9a, Celf2, Nenf, Arhgap42,
Vav3, Kcnk1, S100a11, Gadd45g, Fam149a, Bcl11a, Bid, Tmem64, Pak6, Ass1, Bcor, Trpv6, Foxi3, Asns, Ifnlr1, Stk32b, Far2, Ccdc69, Lrrtm3, Podxl, Rrp36, Ido1, Cacna2d1, Pno1, Syt10,
Sorbs2, Pnpla3, Diras1, Glb1l3, Cyp2s1, Sntb1, Tox, Mgat4c, Kcnj6, Frat1, Cdh13, Capn13, Gng3, Map7, Map3k21, Tc2n, Trim45, Degs1l, Ripor2, Pgm2l1, Pla2r1, Cnksr2, Ugp2, Ogdh, Kctd14,
Medag, Myoz3, Mtarc2, Tmprss2, Uchl1, Slc30a1, Fgfbp3, Diaph2, Hck, Itpripl1, Nfib, Abhd8, Cdk2ap1rt, Klf15, Slc25a12, Cyp4x1, Epcam, Pmepa1, Rbm3, Mx2, Rims4, Glipr2, Mmp24, Sack1f, Ccne1,
Mettl25, Hook1, S100a14, Plpp1, Marchf3, Kel, Tnfrsf11a, Prkx, Chdh, Lypd6, Sphk2, Kcne4, Prickle1, Tmc1, Fam20a, Pou5f1, Dpp4, Papss2, Slc43a1, Gdpd2, Panx1, Parp12, Aatf, Tnmd, Prom1,
Ttbk1, Chchd4, Trim54, Slc7a7, Wnt4, Bnc2, Gng4
